# CRCGN015_MCF10A.WT.HP_24H:L21

Organism: Homo sapiens
Source: Harmonizome dataset Carcinogenome Chemical Perturbation Carcinogenicity Signatures
Set type: small molecule perturbation
Association: gene-small molecule perturbation associations by differential expression of gene following small molecule perturbation
Measurement: gene expression by L1000 assay

3,3'-dichlorobenzidine 10.75 um perturbation at 24 h in MCF10A.WT.HP (Carcinogenome)

Increased expression (14):
- LAGE3 (L antigen family member 3)
- SNAP25 (synaptosome associated protein 25)
- P4HTM (prolyl 4-hydroxylase, transmembrane)
- KLHL9 (kelch like family member 9)
- AGR2 (anterior gradient 2, protein disulphide isomerase family member)
- CNRIP1 (cannabinoid receptor interacting protein 1)
- NSG2 (neuronal vesicle trafficking associated 2)
- CEBPD (CCAAT enhancer binding protein delta)
- WIF1 (Wnt inhibitory factor 1)
- DENND2D (DENN domain containing 2D)
- VBP1 (VHL binding protein 1)
- CADM1 (cell adhesion molecule 1)
- UBL4A (ubiquitin like 4A)
- PHKA1 (phosphorylase kinase regulatory subunit alpha 1)

Decreased expression (10):
- PRPF4 (pre-mRNA splicing tri-snRNP complex factor PRPF4)
- DNAJA3 (DnaJ heat shock protein family (Hsp40) member A3)
- CLTB (clathrin light chain B)
- CAB39 (calcium binding protein 39)
- PCCB (propionyl-CoA carboxylase subunit beta)
- MAPKAPK3 (MAPK activated protein kinase 3)
- ADORA2B (adenosine A2b receptor)
- TIMP1 (TIMP metallopeptidase inhibitor 1)
- CCNJL (cyclin J like)
- CANT1 (calcium activated nucleotidase 1)
